# CPC006 A549 6H-bi 2536-10.0

Organism: Homo sapiens
Source: Enrichr library LINCS L1000 Chem Pert
Set type: genes differentially expressed after treatment with a drug or compound
Resource: https://clue.io/

Up-regulated or higher (170):
ABCA5, ABI2, ABI3BP, ADAP2, ADGRL4, AHCYL2, AIRIM, AKR1C2, ALAD, ALG12, ALOX5AP, ANKRA2, ANKRD36BP2, AP1S1, APBA1, APLNR, APOE, APRT, AQP1, AQP4, ARHGAP28, ARHGAP35, ARID1A, ARL6IP4, ARL8B,
ARMC1, ART3, ASAP2, ASAP3, ATF4, ATOSB, ATP6V0A2, ATXN2L, BAIAP2, BAX, BCLAF1, BEST2, BEX4, BMP2, C11orf71, C1QA, C5, CA12, CACNA1B, CACNA1D, CALD1, CAMK2B, CAPG, CBFA2T2, CCDC59,
CCDC91, CD44, CD80, CDC14A, CDC40, CDC45, CFH, CGA, CHMP4A, CHRDL1, CLDND1, CLEC10A, CLPX, CLTA, CNMD, CNPPD1, COPS3, CRISP1, CSF2RA, CYP2E1, DCAF11, DCLK1, DHRS12, DNAJC6, DPT,
DSG2, DYRK2, EDRF1, EGFR, EI24, EMG1, ENDOU, ENPP1, EPOR, FAH, FAM53C, FBN1, FBP1, FBXL12, FBXO24, FOSL2, FOXC2, FOXN1, FRZB, GNAI3, GZMH, HDGFL3, HEMK1, HLA-F-AS1, HLTF,
HMOX2, HSPA1L, HSPH1, HTR5A, HUS1, IFNGR1, IGFBP1, IGHM, ITGB5, KCNK1, KDM3A, LHFPL6, LSM14A, MAP3K4, MELK, NAXD, NFIB, NOP14-AS1, NOSIP, NOTCH1, NRF1, NRSN2, NRTN, NRXN2, OGFRL1,
OXSR1, P4HTM, PIGF, PRCP, PREPL, PRX, PTGDR, PTPN21, RASA1, RASGRF1, REG1CP, RSU1, SHTN1, SMNDC1, ST3GAL5, TAF1A, TBC1D13, TCF12, TCP11L1, TEDC2, TGOLN2, TJP1, TLCD3A, TLL2, UBE2C,
UBQLN2, XK, ZNF783, ZNF79, ZNF821, ZNF83, ZNF862, ZNF91, ZNF93, ZNHIT1, ZNHIT2, ZNHIT6, ZP2, ZPBP, ZRSR2, ZSCAN12, ZSCAN5A, ZSWIM1, ZWINT, ZYX

Down-regulated or lower (125):
KNG1, ADRA1A, PKP1, CCDC15, CASP3, CNDP2, CDC34, FBXW10B, CLDN7, ITGA5, ACTA2, PRR15L, MAPKAPK2, ALDH6A1, DENR, CD209, AMD1, JMJD6, CRYGA, ERLIN1, IL1B, EIF5A, ASB4, LSM5, PROS1,
CRYGB, NOS3, ITGA6, XBP1, PCM1, SASH3, ARHGAP25, RECK, RPA3, DNAH17, EYA2, BRF2, NOC2L, CACNA1I, BCL6, DCAKD, ARHGAP33, KATNA1, USP6NL, EPHB1, PSMB10, AK2, CSN2, ZNF148, EFHD1,
DGKA, ATP2A3, EAPP, ATXN7L1, IL16, ADCY2, CHL1, BAHCC1, DMAC2L, ADM, RANBP9, CISD1, CLEC7A, ATG2A, PMP22, HBB, GATA3, KDELR2, TSKU, MTDH, BLK, BMAL1, APPBP2, GNG11, CHD2,
TSPAN6, APOBEC3G, LPGAT1, DDX3X, AMIGO2, ACTR5, DPY19L2P2, CES1P1, CALM1, CDK5RAP3, ABCC6, HHLA1, ATP6V1D, ADAM28, AQP8, PIN1, DDIT4, EHD1, ACSF2, ARNT2, NRAS, EIF4A1, FBXO5, CDHR1, NPC1,
KCNJ5, PGM1, DUSP1, CTNS, TFDP1, GPAA1, HFE, NUS1P3, CYP1A1, ARL3, CLN5, MTCL1, SNHG20, MYO1F, ARHGAP32, EPS8, LOC100499177, B3GALT1, CLTC, GAPDH, CDKN1C, RPAP1, CRYGC, MACF1, PLA2G15
